Organism: Homo sapiens
Source: Enrichr library Sciplex Drug Perturbation Signatures 2025
Set type: genes differentially expressed after treatment with a drug or compound
Resource: https://jaspar.elixir.no/

Up-regulated or higher (499):
ABHD12, ABHD17B, ABHD2, ABHD3, ABL2, ABLIM1, ACOD1, ACTN1, ADAMTS19, ADGRG6, ADIPOR2, AFAP1, AFF1, AHNAK, AHSA1, AKIRIN1, AKR7A2, AMOTL2, AMZ1, ANAPC16, ANK3, ANKS1A, ANO10, ANO6, AP1G1,
AP1S3, ARHGAP21, ARHGAP5, ASXL2, ATG14, ATG4B, ATOSA, ATP2A2, ATP2B1, ATP5MJ, ATP8B1, ATRX, ATXN7, AXIN1, B4GALT1, BASP1, BAZ1A, BCAS1, BCAS2, BCL2L1, BLTP1, BLVRA, BMP7, BMPR2, BPTF,
BRIP1, BUD23, CACUL1, CADM1, CALCR, CAND1, CAPN8, CAPRIN1, CASKIN2, CASTOR2, CBFA2T2, CBR4, CBX1, CBX5, CCDC148, CCDC85C, CCSER1, CCT2, CD9, CEACAM6, CELSR2, CERS2, CERS4, CERS6, CHD8,
CHURC1, CLASP2, CLDN4, CLEC16A, CLIC3, CLIC4, CLOCK, CMBL, CNPY2, COBL, COG4, COG8, COMMD1, COQ10B, COX5B, COX6C, CPSF7, CSE1L, CSNK1A1, CSRP1, CST3, CTCF, CTSD, CUL4A, CUTA,
CYRIB, DAG1, DCAF13, DDX42, DENND1B, DHCR7, DIDO1, DNM1, DNMT3A, DOCK1, DOCK8, DPH6, DPM2, DPY30, DSG2, DSTN, DYNLL1, EAPP, EEF1A2, EHMT2, EIF3A, EIF3K, EIF4G3, ELAPOR1, ELOF1,
ELOVL7, EMB, ENOX2, ERC2, ERGIC1, ERGIC3, ESRP1, ETFA, EVL, EXOC6B, FAM222B, FAR1, FARP2, FBP1, FBXL17, FKBP4, FMN1, FOXK2, FUCA2, FXYD3, FYCO1, G3BP1, GAB2, GALNT1, GALNT15,
GANAB, GLG1, GLI3, GLMN, GNA14, GNAI2, GNAS, GPC6, GPHN, GPRC5A, GREB1, GREB1L, GTF2I, GTF3C2, HACD3, HDGFL2, HDLBP, HEATR1, HEATR5A, HERC1, HERC4, HIPK3, HIVEP1, HIVEP3, HMCN1,
HNRNPD, HNRNPF, HSDL1, HSPB1, IER2, IFRD1, IGFBP5, ILF2, IMMP2L, INTS8, INVS, ISG20, ITFG1, ITGB4, ITM2B, ITPRID2, JAK2, JMJD1C, KANTR, KAZN, KDELR1, KDM5B, KHSRP, KIF16B, KIF5B,
KLHDC10, KLHDC3, KMT2C, KPNA6, KRT19, KRT8, KRT80, LAMP2, LAMTOR1, LARP1B, LARP4B, LDLRAD4, LGALS3, LMBR1, LMNB2, LOC112694756, LONRF2, LRMDA, LRRFIP2, LTAP1, LYPD3, MACF1, MAGED2, MAL2, MAN2A1,
MAP2K5, MAP4K3, MAPK14, MAPT, MARVELD3, MCCC2, MFSD1, MLLT3, MLPH, MLXIP, MMAB, MORF4L2, MPG, MPZ, MRPL13, MRPL24, MYL12A, MYO10, MYO1E, MZT2B, NAA10, NAAA, NACA, NAP1L4, NAV2,
NBPF15, NBR1, NCKAP5, NDUFAF2, NEBL, NEK7, NELFCD, NEMF, NIPSNAP2, NOL10, NOLC1, NR1D2, NRDC, NRG3, NT5DC3, NUCB1, NUMA1, NUP155, NUP88, OGA, OSBPL9, PACS1, PALS1, PAPOLA, PAPSS2,
PARP4, PAXBP1, PCBP3, PDE8A, PDLIM5, PDS5A, PDXK, PDZRN3, PHB2, PHF21A, PHF3, PHYKPL, PKIB, PKM, PLXDC2, POLK, POLR2L, PPDPF, PPM1D, PPM1L, PPP4C, PRAG1, PRKAG2, PRPF8, PRXL2A,
PSMA3, PSMB5, PTBP3, PTMS, PTPRE, PTPRN2, PTTG1IP, QARS1, QTMAN, R3HDM2, RAB1A, RACK1, RAD51C, RAD9A, RALA, RALGAPA1, RAP1A, RB1, RBM14-RBM4, RBM6, RC3H1, RDX, RERE, REST, RET,
RETREG1, RGS6, RNF115, RNF139, ROBO1, RORA, RPL10A, RPL11, RPL12, RPL13A, RPL14, RPL15, RPL18, RPL18A, RPL23A, RPL28, RPL3, RPL30, RPL31, RPL32, RPL34, RPL35, RPL37, RPL7A, RPLP0,
RPLP1, RPS15, RPS15A, RPS17, RPS18, RPS19, RPS23, RPS24, RPS25, RPS27, RPS27A, RPS29, RPS3, RPS5, RPS6KA5, RPS8, RPS9, RRP1B, RSL1D1, RSL24D1, S100A11, S100A13, SEC11A, SEC16A, SECISBP2,
SECISBP2L, SEL1L, SEMA3C, SEMA3E, SEMA4B, SENP5, SEPTIN9, SERPINA3, SF3B4, SFMBT2, SFXN1, SH3D19, SHLD2, SHMT1, SHPRH, SIKE1, SIPA1L1, SKAP2, SLC16A6, SLC1A2, SLC24A3, SLC25A21, SLC35D4, SMIM14, SNRNP70,
SNX29, SNX6, SNX8, SP3, SPG11, SPG21, SPOPL, SPRED2, SRFBP1, SRPK2, SRRM1, SRSF4, SSU72, STC2, STIL, STK24, SUCO, TAB2, TACC2, TAF15, TAF2, TAF3, TAGLN2, TAPBP, TASOR2,
TBC1D22A, TBC1D5, TCEAL4, TFF1, TFRC, TGOLN2, THSD4, TIAM1, TIMELESS, TKT, TMBIM4, TMC4, TMC6, TMEM131, TMEM164, TOM1L2, TOP2B, TOP6BL, TOPBP1, TOR1B, TP53, TPBG, TPM4, TPT1, TRIM24,
TRIM26, TRIM33, TRIP12, TRPC4AP, TSEN2, TTC27, TTC28, TTF1, TXNIP, UBE2D2, UBE2H, UBE2I, UBE4A, UBL4A, UBR3, UEVLD, UGCG, UNC13B, UTP18, VHL, VKORC1L1, VPS35, VPS41, VTA1, WASF2,
WDR45, WWP2, WWTR1, XRCC5, YBX3, YEATS2, YME1L1, YWHAQ, YWHAZ, ZBTB4, ZCCHC7, ZFC3H1, ZFP64, ZMYND8, ZNF124, ZNF251, ZNF280C, ZNF3, ZNF33A, ZNF367, ZNF638, ZNF652, ZSWIM5, ZXDC

Down-regulated or lower (498):
ABR, ACTR2, ADAM17, ADARB1, ADNP, ADRM1, AK1, AKAP1, AKAP13, AKAP9, ANGEL1, ANKLE2, ANXA2, AP2S1, APBB2, APP, AREG, ARFGEF3, ARHGAP11B, ARHGAP32, ARID4B, ARIH1, ARL15, ARPC5L, ASCC3,
ASPM, ASTN2, ATAD2, ATAD2B, ATF7IP, ATM, ATP2A3, ATP5F1E, ATP9A, ATP9B, AZIN2, BAZ2A, BAZ2B, BCAS3, BCAS4, BIRC6, BRD3, BRF1, BRI3BP, BRWD1, BSG, CA12, CALM2, CAMSAP2, CANX,
CAPZA1, CC2D1A, CCDC138, CCDC170, CCDC93, CCNI, CCNK, CCNT1, CD24, CD81, CDC27, CDH18, CDK19, CDK5RAP2, CDKAL1, CELF1, CENPP, CERCAM, CHD3, CHD4, CHD9, CKAP5, CLASP1, CLDN3, CLDN7,
CLINT1, CLTC, CMC2, CNPY3, COL4A5, COMMD10, COP1, COPE, CREB1, CREBBP, CRIM1, CROCC, CRTC3, CSDE1, CSNK2A2, CSPP1, CSTPP1, CTBP2, CTDNEP1, CTNNA1, CTXN1, CUX1, CYB561, CYP1B1, DAAM1,
DCAF6, DCAF7, DCDC2, DCLRE1C, DCPH1, DDHD1, DDX5, DENND1A, DHDDS, DHX15, DHX32, DHX57, DIAPH1, DICER1, DLGAP5, DNAJC3, DNMBP, DOCK9, DPEP2, DPP3, DPY19L4, DSCAM, DST, DTNA, DTNBP1,
DYNC1H1, DYNC1LI2, ECE1, EEF2, EEIG1, EFTUD2, EIF2AK2, EIF3B, EIF3H, EIF4G1, EIPR1, EMC8, EMP2, ENOSF1, EPB41L2, EPB41L5, EPN2, EPS15L1, ERBB4, ERC1, ERH, ERI3, ESF1, ESR1, FAM120B,
FANCI, FBXO21, FGF12, FLNA, FOXK1, FTH1, FUT8, FZR1, G2E3, GABPB1, GALNT2, GART, GATA3, GATAD2B, GFRA1, GGA2, GINS1, GINS2, GLE1, GLO1, GMDS, GNA12, GNAQ, GNB1, GON4L,
GORASP2, GPATCH2, GPR160, GPSM2, GRB2, GRHL2, GTF2IRD1, GULP1, HDAC8, HDGFL3, HIBADH, HIF1A, HLCS, HNRNPC, HNRNPU, HS6ST3, HSCB, HSP90AA1, HSP90B1, IDE, IFI6, IFITM3, IGBP1, IGF1R, IL17RA,
INO80, INPP4B, IP6K2, IPO9, IQGAP1, IREB2, ITGB3BP, ITPK1, ITPR2, KAT6A, KCMF1, KCNJ3, KDM2A, KDM3B, KIAA0319L, KIAA1671, KIAA1958, KIF18A, KMT2A, KMT2E, KPNA1, KRT18, KYNU, LAPTM4A, LARGE1,
LDLR, LGALS3BP, LIN52, LIN7A, LMAN2, LMNB1, LNPEP, LRIF1, LYPD6B, MACC1, MACROD2, MACROH2A1, MAP2K2, MAP3K1, MAP3K2, MAP3K20, MAPK1IP1L, MAPK8, MAST4, MAZ, MBD4, MECP2, MED27, MKI67, MLEC,
MREG, MRTFA, MSH6, MSI2, MTSS1, MUSK, MYO5B, MZF1, N4BP3, NAA25, NAALADL2, NCOA3, NCOR1, NEO1, NFIB, NHP2, NHS, NOL11, NONO, NOTCH3, NPLOC4, NR6A1, NRCAM, NRP1, NSD3,
NSMCE2, NTN1, NUCKS1, NUFIP2, ODF2, OGDH, OSBPL10, PABPC1, PACS2, PAN3, PANK3, PARD3, PARD6B, PATJ, PAWR, PBX3, PCDH7, PCDHB16, PCM1, PDIA3, PDSS2, PHTF1, PIP4K2A, PKP4, PLBD2,
PLCB1, PLEC, PLEKHA8, PLK2, PLPP3, PLXNA4, PLXND1, PMEPA1, POLR1B, POM121C, POTEF, PPA2, PPCDC, PPIB, PPM1B, PPP1R13B, PPP2R2D, PPP4R1, PRC1, PRDM4, PRKCA, PRKCE, PRKD2, PRKDC, PRPF38B,
PRPF6, PRR11, PSMB7, PTBP2, PTEN, PTK2, PTPN12, PTPRA, PTPRF, PTPRJ, PTPRK, PTPRS, PUM1, PUS7, PXDN, QKI, RAB14, RAB6A, RABGAP1, RAD18, RAD23A, RAD23B, RANBP17, RASGRP1, RBM15,
RBM25, RBM39, RBPMS, RFX7, RMND1, RMND5B, RNASE3, RNF114, RNF223, RPL7L1, RPRD2, RPS10, RPS6, RRBP1, RREB1, RSRC1, RTN4, RTN4RL1, SACK1B, SAMD12, SCD5, SDF4, SDK1, SEC31A, SERF2,
SET, SETD1B, SETD7, SETDB1, SFPQ, SFTPA2, SFXN5, SH3RF1, SHTN1, SIPA1L3, SIRT1, SKIL, SLC20A2, SLC25A12, SLC25A32, SLC38A1, SLC38A10, SLC39A6, SLC39A9, SLC7A5, SMARCC2, SMC4, SMG6, SMURF2, SNW1,
SNX9, SORT1, SOX4, SPAG9, SPATS2, SPINT2, SPOP, SPPL2A, SREBF2, SSB, SSR3, SSR4, ST3GAL3, STARD10, STAT1, STAT2, STK39, STXBP5, SUCLG2, SUPT3H, SYCP2, SYT1, TANC2, TAOK1, TAOK3,
TAX1BP1, TBL1X, TENM3, THBS1, THOC2, THRB, TIMP3, TLK2, TMBIM6, TMEM150C, TMEM64, TMOD3, TMTC2, TMTC3, TNK2, TNPO1, TOP1, TOP2A, TPR, TPX2, TRAF3, TRIM37, TRIR, TRMT112, TRMT2B,
TRPS1, TSTD2, TUBA1B, TUBB, TUBD1, TULP4, TUSC3, TYSND1, UBAC2, UBE2K, UBR2, UBR4, UBR5, UBTF, UBXN2A, UGDH, USP14, USP15, USP32, USP6NL, VCP, VEZF1, VPS13B, VPS29, VRK3,
WAPL, WDR70, WWC1, WWOX, WWP1, XBP1, XPO1, XPOT, XPR1, XRCC3, XXYLT1, ZBTB20, ZER1, ZFAND3, ZFHX3, ZMYM2, ZNF146, ZNF217, ZNF280D, ZNF318, ZNF609, ZNF644, ZNF770

Gene set: MCF7 ELLAGIC ACID 10UM 24H
